Organism: Rattus norvegicus
Source: Enrichr library DrugMatrix
Set type: genes differentially expressed in rat or human cells and tissues after a compound
Resource: https://ntp.niehs.nih.gov/drugmatrix/

Up-regulated or higher (286):
Serpina11, HSD3B, Slc40a1, Mbl1, Hsd17b10, Timm21, H1f0, Lcn2, Gc, Afg3l2, Hprt1, Dram2, Itih4, Cyp17a1, Fkbp1a, Serpina10, Atp1b1, Dcxr, RGD1563521, Apoa5, Slc22a18, Nudt14, Cyp2e1, Pmvk, Plbd2,
Fabp7, Lage3, Hmox1, Cisd1, Dcn, Cdo1, Sec11a, Mrpl16, F5, Eif4a1, Mrps25, Rpl12, Vps25, Minpp1, Copz1, Polr2i, Rps15, Pigu, Ace, Lamtor2, Ahcy, Paxx, Ebp, Itpa, Tmem256,
Kcna2, Gabrr3, Uba2, Nipsnap1, Stap2, Cdc50a, Mtarc2, Psme1, Uxt, Pop7, Yrdc, Hspa8, Pbld1, Sult1e1, Prodh2, Stat3, Slc10a1, Uqcc2, Col18a1, Lrp11, Rarres2, Cyp3a18, Ube2g2, Abcb11, Rab11a,
C13h1orf115, Ndufb8, Tmem176a, Erlin1, Fetub, Cela1, Sdf2l1, Grhpr, Stat2, Timm13, Selenof, Pitpnb, Gmppa, Apoc1, Psma6, Nrbp2, Nsun2, Rab17, Rbbp6, Mrpl9, Rps19, C18h18orf32, Grpel1, Slc19a2, Vtn,
St3gal6, C5h1orf50, Cpt1a, Sparc, Ammecr1l, Pfdn1, Cp, Cnppd1, Lrp1, Pcsk6, Tmed10, Mrpl28, Bloc1s2, Cideb, Vps29, Cpb2, Mrps12, Lrrc42, Nfe2l2, Prkd3, Mgmt, Mat2b, Ndufb11, Furin, Tns1,
Dhrs1, Rps20, Cstb, Naxd, Ctsl, Scp2, Rbp1, Hp, Cxcl1, Cbfb, Yipf1, Apcs, Rps6, Rrp7a, Cox7a2l, Pgap6, Cib1, Rnls, Rps10, Tspan12, Pcolce, Fahd2a, Ndufb7, Nptxr, Sult1b1,
Sc5d, Acox2, Proc, Trap1, Atp5mc3, Npc2, Fmo1, Emc3, Calm3, Rbis, Wdr12, Pfkfb1, Mvk, Rps17, Atp6v0b, Sub1, Mrps7, Htra1, Acsl4, Haao, Degs1, Tmed7, Cd302, Fkbp11, Rai14,
Zfand6, Nedd8, Apoa2, Rpl23, S100a16, Ndufa5, Rnf128, SULT1C1, Kgd4, Fads2, Lsr, Wbp2, F10, Serf2, Sf3b2, Eif2s1, Tcea3, Pmpca, Clk4, Bola1, Tmem14c, Psmb10, Txn1, Uox, Dlc1,
Gemin6, Dnpep, Itih3, Ptgis, Mgat4b, Agxt2, Msmo1, A2m, Bckdhb, Glyatl2, Idi1, Babam2, Mpnd, Ctsf, Psmb7, Jade1, Ythdf1, Cyp2c6, Bri3, Aifm1, Rraga, C4bpa, Prdx4, Tbca, Tmem223,
Tst, HIST1H4B, Cyb5a, Mrpl43, Pla1a, Sar1b, Itm2c, Apoa1, LOC679725, Cox14, Cops4, Tcp1, Akr1a1, Timm8a1, Cul3, Fmo5, Zfp36l1, Nr1h4, Churc1, Slco2b1, Asic3, Ppp3cb, Cyp1a2, Cfi, Psmc2,
Mrpl53, Psmb3, Polr1h, Nufip1, Cyp2a2, Ubqln1, UGT1A6, Smad5, Orm1, Pum3, Serpina3n, Timm10, Alb, Rpl39, Polg2, Cenpi, Myadm, Dnajc15, Pold4, Mat1a, Rdh11, Ubl4a, Lamp1, Acadvl, Ube2b,
Serping1, Slc22a1, Use1, Rab29, Net1, Rnd2, Puf60, Clu, Fgb, As3mt, Hspe1

Down-regulated or lower (314):
Decr1, Slpi, Hadh, Rnf130, Gnpnat1, Fam120a, Adora3, Fbxo9, Herpud1, C5l1, Srd5a1, Tm4sf4, Kdelr2, Serpind1, Canx, Hibadh, Serp1, Xpo7, Gstm1, Fabp1, Lactb2, Cops9, Banf1, Pdcd6ip, Srsf11,
Gstt3, Comt, Crot, Retsat, LOC302085, Hsd17b6, Kynu, Agt, Fcna, Serpina3m, Rdh16, Usp14, Slc25a25, Auh, Nudt7, Gls2, Slc25a20, Tmcc2, Tgoln2, Mtarc1, Gnmt, Rpl32, Cib2, Pdia4, Tmed2,
Acox1, Hacl1, RT1-Da, RGD1565157, Pgrmc2, Tmem150a, Etfb, Tsku, LOC120101643, Selenop, Mrpl18, Ccl6, Rnaset2, Pttg1ip, Secisbp2l, Cyp7a1, Cebpa, Vmp1, Acads, Atp5po, Hrg, Nrep, Ces1c, Creld2, Ddc,
Creg1, Fasn, Akr1c14, Sdhd, Cyp3a23-3a1, LOC366772, Popdc2, Dmgdh, Sypl1, Atp5mf, Prg2, Clpx, Ca3, Ctsc, Aldh3a2, Mst1, Atp5pb, Cyp2c22, C1qc, Mgst1, Spp2, Amfr, Cd36, Dpys, Pah,
Hmga2, Suclg1, Prdx2, Ethe1, Atp5f1a, Tat, Rps3a, Rpl29, Vdac3, Rps11, Tspan31, Pck1, Hal, Napa, Hspb8, Glul, Ppp1r3c, Baat, Acp2, Apoe, Gckr, Abcc2, Bkgd, Avpr1a, Sert1,
Myh9, Phb2, Rad23b, Gck, Acaa1b, Slc25a30, Arap1, Nme2, Gclc, Nr1h3, Pts, Ehhadh, Chpt1, Fah, Stac3, Osgin1, Ldha, Alas2, Sdhb, Os9, Rps8, Mpst, Pyroxd2, C4bpb, C9,
Ftcd, Ndufa3, Sod1, Reep6, Atp5mc1, Cdip1, Psma5, Psmc1, Nsdhl, Tmem205, Pdia3, Eci3, Abcc6, Cpt2, Pxmp2, Ppp4r3a, Adtrp, Bzw1, Csad, Carhsp1, Slco1a1, Ibsp, Ak2, Notch2, Crem,
Tfrc, Enpep, Ugp2, Hsd17b2, Insig2, Gk, G6pc1, Csrp1, Kank1, Dstn, Otc, Snw1, Icam1, Bach1, Acadl, Mlycd, Rpl6, Ctsh, Map2k5, Plg, Serpina3c, Dgat2, Atp5f1c, Gamt, Pcbp1,
Slc25a3, Cfl1, Pecr, Hspa5, RGD1561181, Chst10, Pemt, Id2, Acly, Prdx1, RGD1564906, Gabarap, Rnase4, Tmbim6, Pabir1, Rab5if, Cox5a, Ephx1, Sult2a1, Alad, Azgp1, G0s2, Fbxw5, Stmn1, Adipor2,
Glod5, Adi1, Sigmar1, Sts, Lcat, Cyp2c11, Psme4, Rack1, Coq3, Nlgn2, Isca2, Esd, P4hb, Akr7a3, Prph, Slc27a2, Dynlt3, Pgk1, Papss2, Nqo1, Ran, Gsta2, Dhtkd1, Rida, Tars1,
Uqcrc2, Ang, RGD1309362, Pgrmc1, Faap24, Inhbe, Adh1c, Sult1a1, C10h5orf15, Tacr1, Adh4, Papolb, Pon2, Nt5e, Atp5mc2, Rcbtb2, Me1, Aadat, Fbp1, Akap4, Gclm, Psma1, Arhgef19, Rpsa, Ppa1,
Dapk1, Mif, Pon1, Atf3, Plac8, Bsg, Ppif, Pklr, Rsl1d1, Gjb1, Acaa2, Ndfip1, Acsl1, Mal2, Swi5, Ier2, Tsc22d1, Mgat3, Psma4, Pigr, Slc16a1, Ephx2, Cth, Hao2, Cd74,
Pnrc1, Kmo, Acadm, Maob, Slc38a2, Hsbp1, Cbs, Cpq, Hadhb, Tgm2, C1qb, Ldhal1, LOC120102456, Tpt1

Set: Etoposide-100 mg/kg in Corn Oil-Rat-Liver-5d
